# H1-4

Organism: Homo sapiens
Source: CM4AI KOLF21J CRISPRi Gene Perturbation Atlas, Harmonizome

Up-regulated genes (243):
MIEF2, LEAP2, PSKH2, PARP14, PCDHGB7, EPX, LRRC61, MPHOSPH6, GRAPL, PTPN7, TMC2, ZNF703, PARP3, RERGL, HORMAD1, SEPHS1, OPN5, TRPC5OS, PRDM16, TSNAXIP1, CFAP45, SAMD5, CLDN18, BHLHA9, SLC25A53,
ZNF804B, LDB3, NIPSNAP2, HCLS1, ERLEC1, TBC1D10C, NBPF3, TAT, ZNF575, ZNF436, SHOC2, WSCD1, S100A5, SLC6A18, HTD2, GML, IL10RA, RGS8, IFNE, PKHD1L1, CFAP99, PCDHGC4, PRRT1B, UBL7, CIDEA,
KLK7, GPR75, CCDC38, TAS2R3, CX3CR1, TRMT10C, LGALS12, B3GNT6, POTEJ, SAMD11, TMEM88, ZMYND19, ICAM2, CYP26C1, GC, THAP12, WSB2, SPMIP10, GRAP2, AOC1, SHCBP1L, TMEM132E, BDH1, CAMK2A, LYLDT1,
STK17A, GFAP, STK31, EEF1A1, FANCD2, TBC1D22B, SPDYE6, EXOC1L, TGM7, PIK3C2G, QSOX1, ZNF80, AGR2, PARVG, FCMR, KCNA2, C2orf78, LRTM3, ILF3, FAM180A, TMEM82, EPB42, IL17B, NUPR1, VXN,
SPATA31C1, APLN, SPNS3, POLR2B, KLRF1, GLB1L, CCDC166, RIMS2, LRCH3, CLRN2, ZIC4, CGB3, USH1C, SPMIP4, GSDMC, SYNC, PCDHGA7, PCDHA7, HKDC1, MISP3, C20orf204, JAKMIP1, LRRC73, LRRC10B, MLANA,
ANKRD63, SFTPB, CCDC185, AADACL4, NOTCH2NLB, GJA5, DNAH2, GPRC6A, GBP6, CPO, SLC36A3, NRROS, ARMCX5-GPRASP2, SPTB, GSTT4, ARL1, PLA2G4E, OR1B1, TPTE, PDCD10, CDC20B, ERICH6B, FAM9B, COPB1, ACTR3C,
DEFB108B, EMCN, RPS6, NAV1, ECM1, FKBP8, KCNS1, QSOX2, PRRT1, PGA5, RASEF, DDX50, EFNA5, FBLN7, UNC45B, GLYAT, TEX19, PADI4, TMEM128, CELF3, PIRT, CRYAA, COPS6, POLH, NIPAL4,
DRAM1, CKM, GIPC3, UBXN10, FRAT1, PTCD2, MAGEA2B, RASL10A, GPR179, ZNF354B, DAW1, SULT1A4, FTCDNL1, SHE, DSP, GCOM1, PCDHB13, LDHC, CLEC7A, CST11, RPP38, SOWAHB, NGB, NOX1, TUBA3D,
LCMT2, GPRC5D, PPIB, ZBP1, DIDO1, ADGRG3, OR10A2, WDR87, MEAF6, KIF19, TGIF2, PBRM1, ENTREP3, SULT1A2, MUC1, RHCG, NIPSNAP1, VPS13C, NPAS4, RECQL4, MAGEA9, ADAM8, MRE11, COX7A1, TMEM184A,
PIGZ, ADGRG1, LOXL4, ELMO2, CAPN9, GSTT2B, BUD23, GPR62, PAX5, CSTL1, PDZRN4, NDRG2, TDRD10, PKDREJ, ERCC6L, FITM1, SEL1L3, FLRT3
